# NR1H2 knockdown 96h A375

Organism: Homo sapiens
Source: Enrichr library L1000 Kinase and GPCR Perturbations
Set type: genes differentially expressed after knockdown, knockout, mutation or overexpression of the named gene
Resource: https://clue.io/

Up-regulated or higher (300):
ABCD4, ACOX1, ADAMTS20, ADAMTS7, ADORA1, AGAP2, AKAP4, ALX3, ANKMY1, ANKRD53, ANKS1B, APC2, ARHGDIG, ARSD, ATP2B3, AVP, AVPR1A, AVPR2, B9D2, BRSK2, C5AR2, CABP2, CACNA1I, CCDC57, CCDC85B,
CCDC92, CCR7, CCT8L2, CDKN2D, CENPO, CGREF1, CHRNA10, CHRNA4, CHRNE, CNGB1, CNKSR2, COPB1, COPS7A, CPLX2, CRACDL, CRYGD, CSNK1G1, CTLA4, CTSG, CYP2A7P1, CYP2U1, CYP2W1, CZIB, DALRD3, DCAF13,
DCAKD, DELEC1, DLGAP2, DLGAP4, DNAJC4, DNAJC6, DYRK1B, EEF1AKMT2, EEF1G, EFCAB6, EFR3B, EIF4E2, ELAC1, EMX1, ESPN, ESR2, EXOC7, EXOG, FAM182B, FBRS, FCGR1A, FER1L4, FGF17, FGF20, FLJ11292,
FLJ13224, FN3K, FOXO4, FOXP3, FSCN2, FUT9, GAPDH, GFER, GHRH, GJA9, GLP1R, GNAT1, GNG7, GOLGA2P5, GP2, GPR37L1, GRIA3, GRIA4, GRIK1, GRIN2C, GRM1, HAND2, HCN2, HEATR3, HESX1,
HLA-DOA, HNF1A, HPCAL4, HRH2, HS3ST1, HTR4, HTR5A, HTR7, HYDIN, IBA57, IBSP, ID2B, IFNW1, IL1B, IL1R2, IL36G, IRGC, KCNC2, KCNH4, KCNJ9, KCNQ3, KCNQ4, KLF17P1, KLK15, KRT3,
KRT33B, KSR1, LARGE1, LILRB3, LINC02249, LOC100130741, LOC100131510, LOC100294145, LOC399904, LOC57399, LOC644450, LOC646934, LRRC3, LSM7, LZTS1, MAP1A, MAP2K2, MAPK11, MAU2, MBD1, MDM4, MIP, MKRN3, MLLT1, MMP16,
MSI1, MTHFR, MYBPC3, MYH14, NBR2, NCLN, NDUFA2, NECTIN1, NEU2, NEURL1, NEUROG3, NFKB2, NGB, NOP14-AS1, NOVA2, NPAS1, NPHP4, NPHS1, NR2E3, NRIP2, NTN3, NYX, OGFR, OMP, OPRK1,
OPRL1, OR10H1, OR1F2P, OR2H2, OR7C1, OSBPL7, P2RX3, PAK1, PCDHA5, PCDHGA11, PCNX2, PCYT1B, PDCD1, PDE11A, PDIA2, PDX1, PFKL, PGAM1, PHB1, PIN1P1, PLAAT2, PLCH1, PLCH2, POFUT2, POLH,
POU3F1, PPARD, PPFIA4, PPIA, PPME1, PPP1R13B, PPP6R2, PQBP1, PRAMEF12, PRDM9, PSPN, RAB3GAP2, RBBP9, RBM17, RBP3, RGS6, RNF6, RNLS, ROM1, RPL13A, RPL19, RPL23A, RPL23AP53, RPL24, RPL32,
RPL37A, RPL7, RPL7A, RPLP1, RPS10, RPS13, RPS15, RPS18, RPS4X, RPS6, RXFP3, RXRB, S100A13, SAMD14, SARDH, SCAND2P, SCN2B, SEC63, SEMA4F, SFRP5, SH3GL3, SIGLEC8, SLC12A4, SLC16A3, SLC18A3,
SLC25A4, SLC26A1, SLC50A1, SLC5A4, SLC6A11, SLC9A2, SLC9A5, SLITRK2, SNAPC3, SPAG8, SPATA1, SPATA31C2, SPEF1, SSTR5, SYT12, TARS2, TBC1D29P, TBX1, TBX6, TCFL5, TCL6, TEX13A, TFG, THAP3, THTPA,
TNKS, TNR, TONSL, TPT1, TRBV10-2, TRIM31, TRIM46, TRMU, TSPAN2, TTC21B, TTC38, UBC, UCP3, VPS53, XYLB, ZFPL1, ZFTRAF1, ZNF221, ZNF614, ZNF639, ZNF669, ZNF692, ZNF696, ZNF771, ZSWIM8

Down-regulated or lower (300):
ABCB11, ABI2, ACRV1, ACSS3, ACVR1B, ADAM12, ADAM5, ADAMTSL4, AIFM1, AKAP5, AKIRIN2-AS1, ANGEL2, ANKRD40, AOC3, APOBR, ARL15, ATF7, ATG10, ATP5MG, ATXN7L1, B3GNT3, BMP3, BMP8B, BRS3, BTNL2,
BUB1, BYSL, CADM3, CCND3, CCR4, CD28, CDC25A, CEBPA, CENPM, CEP41, CEP70, CEP72, CHAT, CHRM2, CHST3, CKS1B, CLK3, CNOT3, CNOT9, CNTN5, COPS7B, COX10, COX6A1, CPSF6, CPT1A,
CREBZF, CRHR2, DARS2, DAZAP2, DCAF15, DDX31, DIAPH2-AS1, DLGAP1, DLX4, DPH2, DTYMK, DUSP21, DYRK2, ECH1, EDA, EIF4EBP2, EIF5B, ELL, EPB41L2, EPB41L4A, EPM2A, EPS15L1, EXOC6B, F10, FAABTP,
FAM204A, FAM76A, FASLG, FASTKD4, FDPS, FGD2, FOXE3, FOXN1, FRMD4B, FSCN3, GALR1, GCKR, GDAP2, GGPS1, GJA3, GLRA1, GML, GNL3L, GON4L, GOT1, GP6, GPR107, GPR15, GRID2, GRIK3,
GSN-AS1, GTF2F1, GTF3C2, GUSBP11, HACD1, HES2, HLA-DRB4, HMCES, HNRNPA3P1, HOXD1, HSD17B10, HUS1, IDS, IFNA10, IFNA16, IFNA8, IGKV1D-8, IKZF2, IL17A, IL1RAPL2, IL3, INS, INTS15, INTS7, INTS9,
INVS, IPO9, IQCB1, ITSN1, KAT6B, KPNA1, KRT32, KRTAP5-9, LARP4, LATS1, LDAH, LINC01558, LOC100130331, LOC100272228, LRRN2, LRTM1, LYZL6, MAGEC3, MAGOH2P, MAP3K14, MATCAP2, MED20, MED22, MIA2, MID2,
MKLN1, MOS, MPP2, MPP3, MPZL1, MRPL11, MTMR12, MTNR1B, MTRF1L, MYG1, N4BP2L2-IT2, NABP1, NDNF, NDOR1, NENF, NF1, NKIRAS2, NME1, NME8, NOL12, NOS3, NTNG1, NUP188, OR11A1, OR1A1,
OR1G1, OR2J3, OR2S2, OR5I1, OR6A2, OSER1, OSGIN2, PAK6, PARP1, PARVA, PAX9, PCDHB1, PCDHB8, PCSK7, PGRMC1, PHGDH, PITX1, PKMYT1, PMF1, PMM2, POLR2D, POPDC2, POU2F1, PRDM10, PRKACA,
PRO2012, PRRC2B, PSME3IP1, PTGDR, PTPRJ, PUM3, PUS1, QTRT2, RAB30, RAB7A, RAB8B, RAE1, RASAL2, RB1, RBM19, RBM34, RBM8A, RBMS2, REG1CP, RHBDF2, RHOV, RMND5A, RNF8, RPLP0, RREB1,
RRH, RRM2, SAR1A, SBNO1, SDHB, SENP5, SIKE1, SIRT4, SLC16A7, SLC19A3, SLC25A16, SLC2A4, SLC39A2, SLC66A3, SLC6A5, SMG7, SNX29P2, SOX2, SPR, SPTBN5, ST6GAL1, STAP2, STRN, TAAR3P, TAP2,
TAS2R13, TAS2R14, TAS2R16, TAS2R7, TAS2R8, TBC1D13, TBL1Y, TBX19, TES, TGS1, THOC5, TIGD6, TIMELESS, TMCO1, TMEM8B, TMSB10, TNNC1, TOP3A, TPRA1, TRIM10, TRPC7, TRPV5, TSC22D2, TSSK1B, TTI2,
TTLL5, TXNRD2, UBE2L6, ULBP1, UMPS, URB2, UTP25, VAMP4, WAPL, WDR33, WNT2B, WRN, YIF1B, ZBTB5, ZER1, ZNF132, ZNF202, ZNF208, ZNF257, ZNF287, ZNF3, ZNF460, ZNF668, ZNF74, ZSWIM1
